Organism: Homo sapiens
Source: Enrichr library RummaGEO DrugPerturbations 2025
Set type: genes differentially expressed after treatment with a drug or compound
Resource: https://rummageo.com/

Up-regulated or higher (104):
- ABHD15 (abhydrolase domain containing 15)
- ALX4 (ALX homeobox 4)
- APLP1 (amyloid beta precursor like protein 1)
- ARC (activity regulated cytoskeleton associated protein)
- ARL2BP (ARF like GTPase 2 binding protein)
- ARMC9 (armadillo repeat containing 9)
- BMP8B (bone morphogenetic protein 8b)
- BTBD19 (BTB domain containing 19)
- C7orf57 (chromosome 7 open reading frame 57)
- CDK5R2 (cyclin dependent kinase 5 regulatory subunit 2)
- CDPF1 (cysteine rich DPF motif domain containing 1)
- CEMP1 (cementum protein 1)
- CEP15 (centrosomal protein 15)
- CFAP99 (cilia and flagella associated protein 99)
- CLN5 (CLN5 lysosomal BMP synthase)
- COL4A4 (collagen type IV alpha 4 chain)
- DACT3 (dishevelled binding antagonist of beta catenin 3)
- DPF3 (double PHD fingers 3)
- DRD5 (dopamine receptor D5)
- DUSP6 (dual specificity phosphatase 6)
- EFR3B (EFR3 homolog B)
- EGR4 (early growth response 4)
- EIF5A2 (eukaryotic translation initiation factor 5A2)
- EMX1 (empty spiracles homeobox 1)
- ENTREP1 (endosomal transmembrane epsin interactor 1)
- ETV5 (ETS variant transcription factor 5)
- FBXO48 (F-box protein 48)
- FRG2 (FSHD region gene 2)
- FRMD5 (FERM domain containing 5)
- FYN (FYN proto-oncogene, Src family tyrosine kinase)
- FZD8 (frizzled class receptor 8)
- GAB3 (GRB2 associated binding protein 3)
- GADD45A (growth arrest and DNA damage inducible alpha)
- GJA3 (gap junction protein alpha 3)
- GPC5 (glypican 5)
- GPR37 (G protein-coupled receptor 37)
- GRAP (GRB2 related adaptor protein)
- HABP4 (hyaluronan binding protein 4)
- HAND1 (heart and neural crest derivatives expressed 1)
- HCN2 (hyperpolarization activated cyclic nucleotide gated potassium and sodium channel 2)
- HGFAC (HGF activator)
- IRF5 (interferon regulatory factor 5)
- ISLR2 (immunoglobulin superfamily containing leucine rich repeat 2)
- KCNE5 (potassium voltage-gated channel subfamily E regulatory subunit 5)
- KCNIP4 (potassium voltage-gated channel interacting protein 4)
- KCNS3 (potassium voltage-gated channel modifier subfamily S member 3)
- KHDRBS3 (KH RNA binding domain containing, signal transduction associated 3)
- LHX3 (LIM homeobox 3)
- LRRC63 (leucine rich repeat containing 63)
- LRRC73 (leucine rich repeat containing 73)
- LRRC75A (leucine rich repeat containing 75A)
- MAFA (MAF bZIP transcription factor A)
- MATN2 (matrilin 2)
- MEIG1 (meiosis/spermiogenesis associated 1)
- METAP1 (methionyl aminopeptidase 1)
- MEX3B (mex-3 RNA binding family member B)
- MFGE8 (milk fat globule EGF and factor V/VIII domain containing)
- MYCL (MYCL proto-oncogene, bHLH transcription factor)
- NEU4 (neuraminidase 4)
- NKX6-1 (NK6 homeobox 1)
- NUTM2D (NUT family member 2D)
- OXCT2 (3-oxoacid CoA-transferase 2)
- PBX3 (PBX homeobox 3)
- PCDH20 (protocadherin 20)
- PDGFA (platelet derived growth factor subunit A)
- PDLIM3 (PDZ and LIM domain 3)
- PPP2R2C (protein phosphatase 2 regulatory subunit Bgamma)
- PRRG3 (proline rich and Gla domain 3)
- PURG (purine rich element binding protein G)
- RECK (reversion inducing cysteine rich protein with kazal motifs)
- RIMBP3 (RIMS binding protein 3)
- RIMBP3B (RIMS binding protein 3B)
- ROPN1L (rhophilin associated tail protein 1 like)
- SCN1B (sodium voltage-gated channel beta subunit 1)
- SEC11C (SEC11 homolog C, signal peptidase complex subunit)
- SERPINI1 (serpin family I member 1)
- SLC25A4 (solute carrier family 25 member 4)
- SLC44A5 (solute carrier family 44 member 5)
- SOCS2 (suppressor of cytokine signaling 2)
- SRR (serine racemase)
- SSTR2 (somatostatin receptor 2)
- STK17A (serine/threonine kinase 17a)
- SVIP (small VCP interacting protein)
- SYCE1 (synaptonemal complex central element protein 1)
- SYNM (synemin)
- SYP (synaptophysin)
- TARS3 (threonyl-tRNA synthetase 3)
- TENT5C (terminal nucleotidyltransferase 5C)
- TFPI2 (tissue factor pathway inhibitor 2)
- TIMP4 (TIMP metallopeptidase inhibitor 4)
- TMX4 (thioredoxin related transmembrane protein 4)
- TRPC1 (transient receptor potential cation channel subfamily C member 1)
- TTLL6 (tubulin tyrosine ligase like 6)
- TUBB2A (tubulin beta 2A class IIa)
- VCAN (versican)
- VGF (VGF nerve growth factor inducible)
- VWA5B2 (von Willebrand factor A domain containing 5B2)
- WFIKKN1 (WAP, follistatin/kazal, immunoglobulin, kunitz and netrin domain containing 1)
- WNK4 (WNK lysine deficient protein kinase 4)
- WNT11 (Wnt family member 11)
- ZCCHC18 (zinc finger CCHC-type containing 18)
- ZDHHC14 (zDHHC palmitoyltransferase 14)
- ZFAND4 (zinc finger AN1-type containing 4)
- ZNF491 (zinc finger protein 491)

Down-regulated or lower (296):
CARD6 WNT10B IFITM3 LHFPL7 TNNI3 C4BPA PLAAT4 SLC15A3 FFAR1 PSG5 GRIN2B PDZK1IP1 PARP14 ERVFRD-1 STAT6 PARP10 MMP25 BOC PRSS12 GPR12 DHX58 AQP2 SLC23A1 NDRG2 FOXN1
KCNIP1 CCN5 ACTL8 SLC5A8 CD177 SLC13A2 KRT84 KRT83 ISG15 ALDH7A1 SLC12A3 PLA2G2A RHOH MAGEB1 AQP5 PDE4B PPP1R3B C1orf167 MYBPC1 CFTR CXCL5 OAS2 SUGCT CYP24A1 MYL12BP2
ZHX2 INSR PGGHG FN1 BMP3 CARD9 CRISP1 GPR55 PSG2 LBP UGT1A6 PRKCD CEACAM6 IFNB1 FAIM2 CD22 AHCYL1 KRTAP3-2 CCDC80 IFNL2 SLC45A3 KLHDC7B LGALS9 ANXA8L1 ANKRD30B
WNT5A IGSF5 CSF2RB CRPPA CLIC5 EFEMP1 ATXN10 TMEM100 CMPK2 BTBD16 SERPINB4 HOOK3 NYAP1 KLHL38 NTSR1 BCL6 ACY3 BPNT1 IFIH1 ADH1C TMEM238L ARL4C KRT4 POU2AF1 PLEKHS1
PRSS27 GJB1 PRSS33 IDO1 PLCD4 PSG6 BDH1 ASCL4 HERC6 LCN2 HRCT1 IFI27 CASP1 HMCN2 CNPY1 NCF2 C13orf46 SLC43A2 RTP4 SPNS3 GNE CLDN16 CCR1 TFAP2B SLC2A14
PCP4 KCNK6 PSTPIP2 PTGES STAB1 TNFSF13 PADI3 RSAD2 GGT1 PLIN1 DPP4 COL24A1 PSG9 GABRP PHF11 S100A2 B3GNT7 CRYAB PCARE AIFM1 TNNI2 EDAR OAS3 ZBTB2 PDE8B
AMTN CD6 BTN3A3 KCNIP3 GRAP2 OBP2A APOL3 SIDT1 GGT5 SECTM1 MOGAT3 LAP3 AQP7 TIMP3 CXCL17 KRT15 KRT20 TRIM6-TRIM34 AQP3 SLC17A4 IGF1 PSG8 LTB SERPINB3 NME4
XAF1 DRAM1 BAMBI PGCKA1 TRIP6 LDHD PARP9 KCNMB1 SMTNL1 ITIH6 MLKL SYN3 CCL15 MGAM2 CYP1A1 SLC44A4 SMAGP ANKRD2 BTN3A1 ZNF648 CD86 KLF5 TCN2 ALX3 JPH2
ATP10A PIGR SCMH1 ALPG CTSS GBGT1 POU2AF2 TGM5 KCNJ12 SYT8 RIPOR3 RHAG CYTIP MEOX1 PSG7 CFH C4A SMARCAL1 SERPINB2 IFITM1 HEPACAM2 FAM3D KLHDC7A SULT1C4 CHRM1
NPR1 PADI1 HSH2D VWF PKHD1 IFI44 IFNL1 UBL4B HSD17B2 SHROOM4 TRIM22 TBATA TRPM6 AXIN2 TF HLF C4B CLDN11 PLAAT2 MX1 CAPNS2 RASL11A IFIT1 CAPN1 PYDC1
POU6F1 BCO1 VNN2 PSG11 GIPC3 RNASE1 FAM110D STAT1 KCTD14 CIMAP1B UBE2L6 EPB41L1 APOL1 PLLP CSF3R ZBTB7C PLK2 DAND5 TH SPIC CFB PLCH1 RCSD1 GPX2 ATIC
CHD3 PSG4 S100A1 DTX3L HDGF IL36RN TMPRSS5 PLPPR3 OR7A5 EXOC3L2 ALPP BCAS1 PMP22 SCARA3 ACTG2 ITPRID1 BZW2 COL5A2 IFI44L ZG16B UTP14C

Set: GSE172494 2 V 1 NICOTINAMIDE HUMAN
Study: GSE172494
